Silenced gene: SGPL1
Species: Homo sapiens
Database: CM4AI KOLF21J CRISPRi Gene Perturbation Atlas, Harmonizome

Up-regulated genes (214):
ADRB3, TSSK1B, DOK7, KLF17, WT1, CXCR6, COX6B2, SLC5A7, PLPPR3, TRIM10, CHRNE, RUNDC3B, HEPN1, CYP3A4, MEGF9, SOX1, ZFPL1, PTMA, LRRC43, SFT2D3, LRRC31, BARX2, DMRTC1B, REPS2, CRADD,
TNFRSF6B, PAH, UCP1, C11orf86, FIGLA, NPIPA3, ANGPT2, BPIFB1, MEOX1, SLC36A3, EPB42, LVRN, ARGFX, AGFG2, HOOK2, MYH6, NMUR2, PON1, PLCL2, TNFRSF11B, KCNA6, SEPTIN7, DISC1, SPRN, HES3,
SPMIP5, OR1D2, GPRASP2, MAOA, UBFD1, ABCD2, RGPD3, H3-3B, SPINK13, HORMAD1, SLC22A11, HSPB9, KCNJ5, SALL4, OR13A1, SLC4A1, MRC1, ANKRD2, C1QTNF1, GC, SLC25A47, SAA1, TOMM22, CCR6, KCNK15,
PATE4, NMS, PIM1, CCR7, SLC35G5, BATF2, C19orf67, TCL1A, SLC36A2, MBD3, RSPH10B, FOLR1, ADRB1, LONRF3, OOSP3, F8A3, BTC, RPEL1, ROBO4, CUL3, DNASE2B, RASAL3, CRHBP, DLL4, STX4,
PROK1, BCOR, TRUB2, KLF1, DSG1, PCDHGA11, POU2AF1, CHRD, UBL4B, ZFP36L2, MUC22, MYL4, PABPC1L2B, B3GNT8, NATD1, ZC3H11B, ADM, OVOL3, ADD1, PPP2R2D, DHCR24, KEAP1, MMEL1, HNF1A, APBB1IP,
FCN3, PCDHGB7, CTC1, KIFAP3, FGF8, LMF1, POLA2, MRPL14, RTL9, TZMP1, HES5, ARL14EPL, HSPA2, SCGB3A1, NOG, GLT1D1, CIMAP1A, CTRC, UPK3B, MCEMP1, ITPKA, ACKR5, MAK, IRAG2, CLIC5,
S100G, BIN2, UGT2B15, MYOG, CREBL2, FCN1, C21orf58, SEPTIN12, LRG1, IL17REL, RTN4RL1, BDKRB1, TBXT, MAFB, MRPL55, CATSPER3, AQP10, GPR37L1, NPIPA8, GNG13, PDIA2, PCDHGA2, BLOC1S4, ANXA2R, TRMU,
SLC5A3, RSPO3, CST1, LAMB3, NHLRC4, ZNF667, RAB7B, GIPC3, GNRH2, CXCL14, CTTN, HAO2, TRPC5OS, WEE2, CCZ1B, EPGN, SLC25A31, ZNF669, GALP, MS4A13, TTBK2, ANGPTL6, PRKD3, RRAGC, DHX29,
IL24, WNT9A, GOLGA7B, IGIP, TGM4, MUC2, TMPRSS7, PRDM7, PRSS38, TEKT1, NACA2, GPR62, HEXIM2, ARHGAP20
